# GSE163297 0 V 1 DOXORUBICIN HUMAN

Organism: Homo sapiens
Source: Enrichr library RummaGEO DrugPerturbations 2025
Set type: genes differentially expressed after treatment with a drug or compound
Resource: https://rummageo.com/

Up-regulated or higher (1375):
AAGAB, AARS1, ABL1, ACBD3, ACSL3, ACVR1, ACVR1B, ADAMTS12, ADAMTS6, ADAMTS9, ADAT3, ADCK2, ADGRA3, ADIPOR1, ADIPOR2, ADM, ADM2, ADNP2, AEN, AFAP1, AFG1L, AFG2A, AGAP1, AGGF1, AIDA,
AJM1, AJUBA, AK4, AKIRIN1, AKR1A1, AKR1B10, AKT3, ALDH18A1, ALDOC, ALG10B, ALPP, AMMECR1, AMMECR1L, AMPD2, ANKLE2, ANKMY1, ANKRA2, ANKRD1, ANKRD13C, ANKRD42, ANKRD46, ANKRD52, ANKS1A, ANO7, ANP32E,
ANXA8L1, AP1G1, AP1S3, AP3S2, AP5B1, APEH, APOOL, APPBP2, ARB2A, ARFGAP2, ARFGAP3, ARHGAP1, ARHGAP11A, ARHGAP19, ARHGAP28, ARHGEF9, ARID3A, ARK2N, ARL4D, ARL5A, ARL5B, ARLN, ARMCX1, ARMCX2, ARMCX3,
ARRDC3, ARRDC4, ARTN, AS3MT, ASB1, ASNS, ASPNAT, ATF3, ATF4, ATG12, ATG4A, ATG4B, ATMIN, ATP11B, ATP6V1C1, ATP8B2, ATP9A, ATPSCKMT, ATRN, ATXN2, AVL9, B3GALT9, B3GNT5, B3GNT9, BAG6,
BAHD1, BANF1, BBOF1, BBX, BCL7A, BCOR, BDNF, BET1L, BHLHE40, BLCAP, BLMH, BNIP3, BNIP3L, BOD1, BORCS8, BRAF, BRD1, BRF2, BRI3BP, BRMS1L, BRSK2, BTN3A3, BUB1, BUB3, C12orf57,
C12orf76, C17orf100, C17orf107, C19orf25, C1D, C1orf115, C1QL1, C2orf72, C4BPB, C4orf46, C6orf120, C6orf136, C6orf89, CA9, CALCR, CALD1, CALHM6, CALU, CAMK2G, CAMK2N1, CAMSAP2, CAPN7, CASK, CASKIN2, CASTOR2,
CATSPERT, CBX2, CBX6, CBX7, CCAR1, CCDC137, CCDC163, CCDC186, CCDC71L, CCDC82, CCNC, CCND3, CCNE2, CCNJL, CCNT1, CD274, CDC25A, CDC26, CDCA5, CDCA8, CDK19, CDK2, CDK20, CDK2AP1, CDPF1,
CEBPG, CEMIP, CENPH, CEP170, CEP57L1, CEP97, CFAP157, CFAP410, CFAP96, CGAS, CHAC1, CHAF1A, CHEK2, CHERP, CHFR, CHIC2, CHKA, CHMP1B, CHORDC1, CHUK, CIAPIN1, CIRBP, CLBA1, CLCF1, CLCN2,
CLCN3, CLDN1, CLDN12, CLDN2, CLDND1, CLK3, CLPTM1L, CLUH, CMBL, CMTM4, CNDP2, CNNM4, CNOT7, CNOT9, COG1, COG3, COG6, COG7, COL15A1, COL1A2, COL4A5, COL6A3, COL8A1, COMMD2, COMMD3-BMI1,
COMMD5, COPA, COPB2, COPG1, COQ10A, COQ7, CORO6, COX18, COX19, COX20, CPOX, CPSF7, CRABP2, CREB1, CREB3L2, CREBL2, CRELD2, CRK, CRKL, CRY1, CSGALNACT1, CSNK2A2, CSPG5, CSRP2, CT83,
CTDSPL, CTNS, CTPS1, CUL7, CWC15, CWC25, CXCR4, CYB561D1, CYB5D1, CYB5D2, CYRIB, DAB2IP, DCAF10, DCAF15, DCAF16, DCAF7, DCP1A, DCTN4, DDB1, DDI2, DDIT4, DDX10, DDX17, DDX18, DDX19A,
DDX3X, DDX49, DELE1, DENND11, DENND1A, DENND5A, DENND6A, DERL1, DESI2, DHDDS, DHRS11, DHRS3, DHX16, DHX32, DHX33, DHX40, DHX8, DHX9, DIAPH3, DIP2C, DIPK1B, DIPK2A, DIS3L2, DLC1, DLG1,
DLX4, DMBT1, DNAH11, DNAJC3, DOK3, DOT1L, DPCD, DPEP2, DPY19L3, DRAM2, DUSP12, DUSP16, DUSP2, DUSP22, DUSP4, DVL2, DYNC1LI2, DYNLT3, DYRK1B, E2F1, E2F2, E2F3, E2F7, ECD, EDEM1,
EDRF1, EEA1, EFNA3, EGLN1, EGR1, EHBP1L1, EID2B, EIF1AD, EIF2AK1, EIF3B, EIF4G1, ELOA, ELOF1, ELP2, EMSY, EMX1, ENC1, ENO2, ENTPD7, EOGT, EOLA2, EPAS1, EPB41L1, ERAP1, ERCC4,
ERCC5, ERCC6L, ERLEC1, ERO1B, ESPL1, ESYT2, ETV5, EVI5, EXOSC3, EXOSC9, EXT1, EYA3, EZH2, F2R, F2RL1, F3, FAF1, FAF2, FAHD2A, FAM107B, FAM133B, FAM168A, FAM168B, FAM199X, FAM216A,
FAM217B, FAM219A, FAM222B, FAM234B, FAM32A, FAM76B, FANCI, FARP2, FASTK, FBLN7, FBXL12, FBXL17, FBXO2, FBXO27, FBXO45, FBXO9, FBXW11, FEM1B, FERMT2, FGFRL1, FHOD1, FICD, FIZ1, FN1, FNDC3A,
FNDC3B, FOS, FOSB, FOSL2, FOXJ3, FOXO6, FRG1, FRMD8, FSCN1, FST, FTSJ3, FUT4, FXR2, G3BP2, GABPA, GALNT11, GALNT12, GARRE1, GARS1, GAS2L1, GATC, GATD3, GBA1, GBP1, GDI1,
GID8, GINS3, GLT8D1, GLTPD2, GLYCTK, GMEB2, GMPPA, GMPPB, GNB4, GNE, GNL3, GOLGA1, GOLGA2, GOLGA8B, GOLT1B, GOPC, GOSR2, GPAT2, GPATCH2L, GPATCH3, GPATCH8, GPBP1, GPCPD1, GPR107, GPR137,
GPR137B, GPR137C, GPR156, GPR161, GPRC5A, GPSM1, GPT2, GRAMD1A, GRAMD2B, GRB10, GRIP2, GRK2, GRK5, GRWD1, GSE1, GTF2A1, GTF2E1, GTF2F2, GTF3C1, GTF3C3, GTF3C4, GTF3C5, H1-10, H3-3B, HACE1,
HAPSTR1, HAS2, HCFC2, HDAC4, HDHD5, HDLBP, HEATR5B, HEATR6, HECTD2, HERPUD1, HEXIM1, HFE, HGH1, HIC2, HIF1AN, HILPDA, HIPK1, HIRA, HLA-DRB3, HMBOX1, HMGA2, HMGCS1, HOOK1, HOOK2, HOXA13,
HOXB9, HS2ST1, HSD17B10, HSD3B1, HSP90AA1, HSPA12B, HSPA6, HSPA9, HTR7, IAH1, IBTK, ID3, IDH3A, IFT70A, IFT81, IGFBP1, IGFBPL1, IGHMBP2, IL11, IL1RAPL1, ILF3, ILRUN, INHBA, INHBB, INHBE,
INPP5K, INSIG2, INSR, INTS3, IP6K1, IPMK, IPO9, IPPK, IQCC, IQCJ-SCHIP1, IQGAP3, IREB2, IRGQ, IRX3, IRX5, ISCU, ISOC1, ITFG2, ITPRID2, IVNS1ABP, JAG1, JARID2, JAZF1, JMJD6, JPH1,
JRKL, KAT5, KAT7, KATNAL1, KBTBD11, KBTBD7, KCMF1, KCNC3, KCNC4, KCNK3, KCTD11, KCTD18, KCTD9, KDELR2, KDELR3, KDM2B, KDM3A, KDM4B, KDM4C, KDM5B, KHNYN, KIAA0319L, KIF11, KIF20B, KIF23,
KIF4A, KIF5B, KIFC3, KLC1, KLC3, KLC4, KLF10, KLF2, KLHDC10, KLHL15, KLHL35, KMT5A, KRT33B, KRT34, KRTAP2-3, KSR1, LARP4, LARP4B, LATS2, LCN12, LCORL, LDLR, LDOC1, LEFTY2, LEMD2,
LEMD3, LGALS12, LGALS8, LHFPL2, LIMK2, LIN7B, LINC02798, LMBRD2, LOC102724023, LOC102724428, LONP1, LONP2, LOX, LPAR1, LRIF1, LRP8, LRPPRC, LRRC3, LRRC58, LSM11, LSM12, LSM8, LUC7L2, LYPD3, LYPD6,
LYSMD3, LZTFL1, MAGEA2B, MAGEC1, MAGED1, MAGED2, MAGED4, MAGEF1, MAGEH1, MAOB, MAP1LC3B, MAP2K1, MAP2K4, MAP2K5, MAP2K6, MAP3K10, MAP3K15, MAP3K20, MAP3K21, MAP3K7, MAPK1IP1L, MAPK7, MAPKAP1, MARCHF6, MARK2,
MARK4, MARS1, MATCAP2, MB21D2, MBD4, MBD5, MBOAT1, MBTPS1, MBTPS2, MCCC2, MCEE, MCL1, MCOLN1, MCRS1, MCUR1, MED14, MED21, MED22, MED25, MED26, MED28, MEGF8, MEST, METTL16, MEX3D,
MFAP3, MFAP3L, MFN2, MFSD2A, MGAT4A, MGRN1, MICU3, MIER2, MIMS1, MIURF, MLEC, MMD, MMP8, MMS19, MNT, MOB1A, MPHOSPH10, MPP2, MRFAP1L1, MRM1, MRM2, MRPL45, MSANTD3-TMEFF1, MSL1, MSL2,
MSRB3, MSTO1, MTF2, MTHFD2, MTMR9, MTRF1L, MUSK, MXD1, MXD4, MYO7A, MYT1, N4BP2, NAA30, NAA35, NAA40, NAA60, NANP, NAP1L5, NAXD, NCAPG2, NCDN, NCKIPSD, NCOR2, NDEL1, NEDD4L,
NEDD9, NEGR1, NEK7, NEURL1B, NEUROG2, NFATC1, NFATC2, NFATC2IP, NFKBIB, NGRN, NIM1K, NIPA1, NKAPD1, NKAPL, NKIRAS1, NKRF, NLRC4, NLRX1, NNMT, NOLC1, NPC1, NPEPPS, NPHP4, NPLOC4, NR4A3,
NRAS, NRBF2, NRBP1, NRDE2, NRK, NSD2, NSMF, NUDCD1, NUDT13, NUDT18, NUDT19, NUDT8, NUMB, NUP153, NUP155, NUP205, NUP58, NUP98, NUS1, NUSAP1, NYAP2, OGDHL, OGFOD2, OR10A3, OSBPL3,
OSBPL8, OSMR, OTUD1, OTULIN, OXSR1, P4HA2, PABIR1, PAFAH1B2, PANK2, PAPSS2, PAQR3, PAQR7, PARD6G, PARP10, PARVA, PAXIP1, PBX1, PBX3, PCGF3, PCGF6, PCK2, PCSK7, PDCD6, PDE4DIP, PDIA4,
PDIK1L, PDPK1, PDSS1, PDXDC1, PELI1, PELI3, PET117, PFDN4, PFKFB3, PFKFB4, PFKL, PGK1, PGM1, PGM2L1, PHF10, PHF2, PHF6, PHF7, PHGDH, PI4K2B, PIAS4, PIGA, PIGU, PIH1D1, PIP4K2A,
PIP4K2B, PJA2, PLAAT4, PLAAT5, PLAG1, PLAU, PLCD3, PLCXD1, PLD5, PLEKHA1, PLEKHA2, PLEKHA7, PLEKHG4B, PLOD2, PLPP3, PLPPR2, PLS3, PM20D2, PMS2, PNMA8A, PNRC2, POFUT2, POGLUT3, POLA1, POLA2,
POLD1, POLGARF, POLR2M, POLR3D, POLR3F, POM121, POM121C, POMK, PPFIA3, PPFIA4, PPFIBP1, PPME1, PPP1CC, PPP1R37, PPP1R3G, PPP2R1B, PPP2R5B, PPP2R5E, PPP3CA, PPP3CB, PPP3R1, PPP6R3, PREPL, PRKCE, PRKD2,
PRKRIP1, PRPF4, PRR11, PRR5L, PRRC1, PRRC2C, PRRG4, PRSS16, PRSS2, PRTN3, PSAT1, PSMA4, PSMC3IP, PSMD12, PSMG4, PTCD3, PTK2, PTK6, PTN, PTPDC1, PTPMT1, PTPN1, PTPN13, PTPN14, PTPN3,
PTPRF, PTPRJ, PTRH2, PTS, PURA, PWWP3A, PXK, PYGO2, QDPR, QKI, QNG1, R3HCC1, RAB21, RAB36, RAB6B, RABAC1, RABGGTA, RABGGTB, RAD51D, RAD54L2, RADIL, RAI1, RANGRF, RASA3, RASSF1,
RAVER2, RB1CC1, RBBP4, RBFOX2, RBL2, RBM24, RBM25, RBM28, RBMX2, RBPJ, RCAN1, RCC2, RCHY1, RCN3, RELT, REPS1, RFC4, RFK, RFPL4A, RFXAP, RGPD1, RGS9BP, RHOB, RIMKLA, RIOK3,
RIPOR2, RLIM, RMND5A, RNASE12, RNASE4, RNASEL, RNF122, RNF126, RNF144A, RNF187, RNF214, RNF215, RNF227, RNF24, RNF38, RNF4, RNF41, RNF6, RNMT, RNPS1, ROBO1, RORA, RP9, RPL34, RPRD1A,
RPS6KB1, RPTOR, RRAGA, RRP12, RRP36, RRS1, RSAD1, RSL24D1, RSRC2, RTN4, RUNX1, RUSC1, RUSF1, S1PR1, S1PR2, SAC3D1, SACK1G, SAMD8, SAMTOR, SAP130, SART1, SART3, SBF1, SBNO1, SCAF1,
SCAF11, SCAMP3, SCAPER, SCG2, SCRIB, SCRN1, SCYL1, SDE2, SEC13, SEC23B, SEC24A, SEC24D, SEC31A, SEC61G, SEC62, SEL1L, SELENOI, SEMA3C, SEMA5A, SENP5, SENP6, SEPTIN10, SEPTIN5, SERPINA3, SERPINE1,
SESN1, SESN2, SESTD1, SF1, SF3B3, SFMBT1, SFXN1, SGK1, SH3KBP1, SHPK, SIAH2, SIK3, SIMC1, SIVA1, SKIC2, SLC12A7, SLC16A13, SLC19A1, SLC1A4, SLC1A7, SLC25A14, SLC25A16, SLC2A14, SLC2A3, SLC30A7,
SLC31A1, SLC33A2, SLC35B4, SLC35D1, SLC35D4, SLC35E1, SLC35H1, SLC36A1, SLC37A3, SLC37A4, SLC39A7, SLC39A9, SLC45A4, SLC4A2, SLC4A7, SLC67A2, SLC7A6, SLC7A6OS, SLC9A3, SLC9A7, SLK, SLTM, SMAD3, SMAD5, SMAP1,
SMARCA5, SMG9, SMIM10L1, SMIM15, SMPD4, SMURF1, SNAI1, SNAI2, SNAPC2, SNRNP200, SNRPD3, SNX31, SOCS4, SOCS5, SON, SORBS2, SPAG4, SPATA2, SPATA25, SPCS3, SPECC1L, SPG21, SPICE1, SPINK4, SPIRE1,
SPPL3, SPRED1, SPRING1, SPRTN, SPRY1, SPRY4, SPRYD4, SPTLC2, SREBF2, SREK1IP1, SRF, SRGAP2C, SRP19, SRP54, SRPRA, SRSF6, SS18L1, ST3GAL5, STC1, STIM2, STK35, STMN1, STRA6, STRBP, STRN4,
STX12, STX18, STX2, STX6, SURF4, SUSD1, SUSD4, SYNJ2BP, SYTL4, SYVN1, TAB3, TAC4, TACSTD2, TADA2B, TAF13, TAF8, TAF9B, TAPT1, TARS1, TBC1D15, TBC1D20, TBC1D23, TBC1D9B, TBP, TBX10,
TBX15, TCAF2, TCERG1, TCF7L2, TCP11L2, TCTN2, TDG, TEAD1, TELO2, TERF2, TERF2IP, TESK2, TEX261, TFDP1, TFG, TGFB2, TGFBR1, THBS1, THOC5, TIMM10B, TIMM23B, TIMM29, TK2, TLCD3A, TLN2,
TMCC1, TMEM107, TMEM121, TMEM129, TMEM158, TMEM181, TMEM198, TMEM200B, TMEM201, TMEM208, TMEM250, TMEM263, TMEM268, TMEM39A, TMEM45A, TMEM65, TMEM89, TMF1, TNFSF10, TNKS, TNKS2, TNPO2, TOE1, TOMM20, TOMM70,
TOP3A, TP53INP2, TP73, TPPP3, TPRX1, TRADD, TRAF5, TRAM2, TRAPPC13, TRAPPC2, TRAPPC4, TRDMT1, TRIM14, TRIM23, TRIM44, TRIQK, TRIT1, TRMT112, TRMT2A, TRMT61B, TRUB2, TSC22D2, TSC22D4, TSEN15, TSPYL4,
TSR1, TSR2, TTC5, TTC8, TTL, TULP3, TVP23B, TXLNG, TXNL4B, TYW1, TYW1B, U2SURP, UBE2G1, UBE2R2, UBE2V1, UBE2W, UBE3A, UBOX5, UBQLN2, UBR7, UCK1, UCP2, UGCG, UHMK1, ULK2,
UNC119B, UNKL, UPF1, URI1, USP11, USP12, USP25, USP3, USP42, USP48, USPL1, VAMP4, VAMP7, VAPB, VARS1, VCAM1, VEGFA, VGLL4, VLDLR, VSIG2, WAPL, WARS1, WASF3, WBP11, WDFY1,
WDHD1, WDR24, WDR4, WDR45B, WDR48, WDR5, WDR62, WDR76, WDR83, WIPF1, WNT3, WSB1, WWC3, WWTR1, XBP1, XPNPEP1, XPOT, XRCC4, XRRA1, XXYLT1, YBX1, YEATS2, YIF1A, YIPF2, YIPF5,
YTHDF3, YWHAG, YY2, ZBED4, ZBTB18, ZBTB3, ZBTB39, ZBTB45, ZBTB7A, ZC3H6, ZC3HAV1L, ZCCHC2, ZCCHC3, ZDHHC7, ZEB2, ZFAND3, ZFP36L2, ZFP69B, ZFP82, ZFPL1, ZFR2, ZFTA, ZHX1, ZKSCAN7, ZMYM1,
ZMYM5, ZNF12, ZNF165, ZNF175, ZNF180, ZNF2, ZNF215, ZNF217, ZNF248, ZNF275, ZNF322, ZNF324, ZNF350, ZNF354A, ZNF367, ZNF426, ZNF430, ZNF451, ZNF48, ZNF506, ZNF512B, ZNF516, ZNF517, ZNF583, ZNF614,
ZNF618, ZNF624, ZNF654, ZNF655, ZNF658, ZNF664, ZNF680, ZNF699, ZNF718, ZNF770, ZNF776, ZNF791, ZNF792, ZNF800, ZNF821, ZNF829, ZNF84, ZNF850, ZNFX1, ZNHIT6, ZRANB1, ZRANB2, ZSCAN25, ZSWIM5, ZZEF1

Down-regulated or lower (1051):
ESYT1, NGFR, PCGF5, RPUSD4, DOK7, WDR44, RAPGEF3, CHCHD1, CARD11, PHYHD1, NHLRC3, ROBO4, CSNK1A1, ECE1, CERS6, ARPC4-TTLL3, ABHD3, STK38L, ESPN, NANS, DDHD1, EFNB2, VSIG10, SUMO2, USP28,
PTP4A3, LPXN, DCLRE1A, SDF4, ZEB1, BHLHE41, UQCR11, SLC8B1, GNA11, TRAPPC10, RELB, SUSD6, SH3D19, DLG5, MRAS, GAB2, FNBP1L, VHL, DPY19L1, BTG2, TMEM230, FBLIM1, PTEN, TNPO3, ENPP4,
SUGT1, IL6ST, WEE1, SNCG, SOWAHC, ZC3H7B, NOMO3, UBN1, CLASP2, ERMP1, ARPC1B, ASAP2, RCOR3, CERS4, LSM14B, C1orf226, RAB8A, SNX5, PPHLN1, GJC2, ZCCHC24, PPP2CB, STAT5A, LAMC2, TEAD4,
PER2, NAA50, LSM5, PRKCD, SLCO4A1, PHPT1, RIMS2, HSPA8, BICD2, ALDH3A2, TIMP2, THUMPD2, ZNF888, PTDSS1, IL27RA, PDE7A, SCD, PRAF2, EMP1, ARHGEF3, TIAL1, TMEM255B, TSHZ1, SUSD3, UNC13B,
SCN5A, RPIA, TGM2, ETV4, PIGS, CPM, OTUD7B, GCLC, ABLIM3, NAPEPLD, DISP2, MACROD1, FBLN1, MMP15, SEMA7A, TIMCC, THRA, SPACDR, ITGA1, OSBPL1A, MYO1E, HEATR3, RAD50, RHEB, KLHDC8B,
ADAT1, TMEM50A, GALNT2, PTPN21, GCLM, AMPD3, PLA2G12A, HDAC9, ELOVL6, TTC7A, ELF4, PLCE1, SLC39A11, FAM43A, ENDOD1, ARHGAP22, FYCO1, NES, NHSL3, SETD5, HMGB3, SMIM29, TNFRSF19, HIP1R, ZNF598,
SLC7A7, PHF11, PLXNA1, JADE2, MOXD1, TFAP2A, IDH1, IFNAR1, PTGER4, ARFGEF1, FZD6, STAP2, FTL, WDR12, CDKN1C, IGFBP3, SDR16C5, ZNF45, TRIB1, GFPT2, IL31RA, PPP1R9B, PPL, ADGRF1, PI4KA,
NDST1, TM9SF3, SFXN3, CRIM1, NMT2, RGS20, SDAD1, CYTH4, LAPTM5, SQLE, BBS10, OGG1, TMPO, SLC38A12, CACUL1, LIFR, GTF3C6, TSC22D1, IGF2BP2, USB1, CIZ1, POPDC3, DHCR24, KCNAB2, GDF11,
AGPS, PDXK, TFRC, STXBP5, CCZ1B, SLC4A11, IKBKE, NAGS, GM2A, TMEM44, NAA16, MYBL2, GP6, NOMO2, RNF10, PPFIA1, GPR87, DAAM1, FITM2, DYRK4, SH3RF3, CLIP2, ZNF608, PGBD1, SGK3,
TNFRSF11A, SOCS2, TMEM164, LRWD1, PAQR5, KPNB1, BUB1B-PAK6, HMGN5, HAPLN3, ARHGAP23, CA12, MICALL1, SHROOM2, FLVCR1, RASSF3, BLVRB, SLC2A1, PAG1, MEF2A, UXS1, SMIM13, IL4R, TMEM38A, CD180, ACBD7,
ABHD2, SLCO1B3, SCARA3, RCAN3, DNMT1, CMPK1, RAB11FIP5, GBP4, PPP1R12A, NT5E, DNAJC10, SCARF2, PANX1, MAVS, UHRF1, PITRM1, LMBR1L, TNFSF18, MORF4L1, ADORA1, CCNYL1, GABPB2, SUFU, UBE2J1, ZBTB2,
LMO2, NEMP2, RAB13, UXT, MMUT, MED18, CASP4, WNT9A, VASN, SAPCD2, SPANXB1, PPP1R11, UNC93B1, PKIB, POLR3A, PDHB, RAB1B, EFR3A, CORIN, YES1, SEMA3A, CDC25B, COBLL1, DSC3, SMG6,
TNFRSF1B, STK24, SOX4, TLR4, MRPL30, LNX1, PLPP6, STRIP1, ATP2B4, ZNG1B, NPAS2, AATF, HADHA, PFKFB2, CARS2, TFPI2, SEPTIN8, MALL, MEF2C, MYO6, NPM2, DKC1, PSMD4, PRR13, RBM47,
SLC12A9, FRMD4A, TMEM170A, TNS1, TRAPPC14, DYSF, DYNC2LI1, PTPRE, ANXA4, NCOA1, ZNG1A, RAP1GAP, ETFDH, ARHGAP29, ANTXR2, OSBPL9, ADRA1B, SDC3, SH3BP5, KAT2B, PDZD2, CCDC127, CFP, CILK1, NWD1,
ITGB1, VSTM2L, KCNIP4, SHROOM3, GALNT6, GPX1, ITGAV, ARRB1, TAX1BP3, CCDC47, ZYX, PLXND1, PPP1R3B, SCLY, SLC35F5, ALDH6A1, MLLT1, LRRFIP2, GGA2, TXNDC15, CD276, UCHL3, MCOLN2, BCKDK, TMX3,
NIPAL2, C18orf54, THUMPD1, DHRS4, SLFN5, CYP2U1, ELF2, SAMD10, OCLN, ARHGAP26, MPZ, DFFA, REPS2, NFE2L2, FGF5, TXNRD1, DRAP1, EPB41, EPS15, OGFOD3, UBA5, CYP2R1, MAP7D3, ACTR1B, KNSTRN,
PSMD2, IFI27L1, PABPC4, CYP1B1, FDX1, PLEK2, FAH, NGEF, GCNT2, SCML2, PNKD, NMNAT2, HPS1, ZBTB42, JAK1, FARP1, NELL1, LIPH, SPDEF, CAPN5, POLR1B, PI4KB, DSG2, SMAD6, MYPOP,
RAB27B, HOXD1, USP32, UCKL1, ELL2, PHLDB2, MAP7D1, SELENON, ZNF260, MICOS10, OGDH, SLC27A4, CTSB, DENND2B, PTPRU, ETS1, RAMP1, TXLNA, PTPN12, VSIR, DNAL4, CPA4, NFIX, CFAP251, ENPP1,
SPOPL, GRHPR, SMURF2, FLNC, ANKRD13A, GGT1, LRRC15, CDCP1, SSBP3, UBE2E1, NXPE3, KARS1, RABL6, PLS1, PRPS2, ARID4A, ARHGAP18, LARP1, PHF20, SLC2A12, MOB3C, SLC25A12, EIF4E2, MAN1A1, RAB4A,
GFM1, DHX34, AXL, MYPN, TRIOBP, SLC38A4, SLC2A6, SQOR, POLR1G, AGFG1, TKT, KIF3B, LTA, LRRFIP1, TUSC2, APCDD1L, P2RY2, ARAP1, MIGA2, DIAPH2, PPP1R14B, RPS6KC1, G2E3, ZER1, CLDN11,
RDX, GNB1, EXD2, SCNN1A, ILK, SAMD4A, DPF3, TNS2, RASAL2, SLC35D2, OLFML2A, DENND5B, KIF1C, CCBE1, EEIG1, EHD3, RNF138, SLCO3A1, GALNT15, TMEM256, HIC1, DBNDD2, FERMT1, GPR180, SOD2,
NDUFAF1, CREBRF, ARHGEF28, KTN1, PROS1, ZHX2, R3HDM1, ZNF488, HIP1, STX3, CAMK2D, SP8, NSF, TTLL10, SMARCD3, SPAG7, ACO2, RAB11FIP1, CPEB3, SLC37A2, MTARC1, MTUS1, ADCY9, ITGB4, CLSTN1,
PRICKLE3, CHRNB1, CORO2B, JPH2, TMEM131L, MAPRE2, GCSH, TNFRSF10C, GPATCH4, ATPAF1, RAPGEF1, FRMD4B, PLEKHA4, ABHD18, FAM8A1, ZNF641, KANK1, FASN, FAR1, TLCD4, TMBIM6, PAFAH1B1, GPSM2, CPNE8, ADH5,
CNGA1, SMARCD1, SERTAD4, BNIP2, OAS3, SUCO, ACER3, MON1B, GNL3L, TYW3, CDC42EP2, RRBP1, TMC8, SEPTIN11, SYNE3, BST2, ABCG2, SDC4, MAP4K4, CABLES1, CRACDL, NT5DC2, ANKRD28, EI24, ARHGAP31,
FAM53C, TFCP2L1, REXO1, COQ6, TPD52L1, PRICKLE2, LAMB4, SNPH, CAPN2, RHBDL2, RSBN1L, DOP1B, CCDC112, BMAL1, PELI2, RIPK2, ARL6IP6, PCDH1, TM7SF2, DOCK11, LRIG1, WDR37, DDAH1, CFAP97, STEAP2,
PALLD, YWHAZ, TSPAN4, NOL11, SCML1, PRKAR2A, KLHL8, PSMD1, SLC47A1, MICAL2, TBC1D16, SHTN1, NPTXR, ATP1A4, ADO, MAPK13, RNASE1, CCDC138, MYRF, AFAP1L1, ACLY, LIX1L, GTF3C2, PHETA1, DROSHA,
CELF1, WWP1, MMP1, MIER1, PIK3CB, SLC27A1, TNFRSF21, PRKAB1, MGAT4B, FMNL2, TNPO1, SCN9A, AP3D1, TM9SF4, DAGLA, SPRED2, CTNND1, BASP1, POGLUT2, ACSL5, BCR, NINJ1, CLMP, BTRC, SMARCA1,
METAP1D, CEP43, TMEM127, MKNK1, ENTPD3, STMN3, NDUFS2, CHST3, LMNB2, LMO7, JUP, RIMS3, TGFBR2, GLRX5, WTIP, P2RX5, SLAMF7, PLCL2, DCTN6, EPB41L5, RHOT1, SLC45A3, MERTK, PTGR1, ADAM19,
POC1A, TRMT6, NKIRAS2, JMJD8, SIPA1L3, GALM, CCDC85C, UBL4A, CCND1, NQO1, TPRN, HSPBAP1, CCDC69, RXRB, SPNS2, BTN2A2, MTURN, HS3ST3B1, SNX15, FMNL1, CAPN1, SH3RF2, PIGN, UBE2D4, ZNF229,
SYTL2, ATP2A2, PUDP, DOCK1, SLC46A3, ITGB5, SLC39A10, LAMB1, CD9, HSPA4, PRLR, ARHGEF40, CSPG4, TMCC3, INSC, PXDN, TMC6, ENTPD5, F11R, L1CAM, DYRK1A, MRPL24, BRPF3, STEAP3, TIMP3,
CBX5, BACH2, DDX54, PLK1, CDV3, C19orf33, DSCC1, ARHGEF10L, GPD1L, BMAL2, KIRREL1, DAG1, TRIM47, PPP1R10, ABCA3, GJB3, MORN2, CHD1L, GPN1, FAM120A, SFXN5, SCAF8, RNF39, TMEM52B, KLHL5,
MPRIP, TJP2, ACOX1, CYBRD1, IRS2, PIK3R2, NOL12, PROC, DCTN2, ROGDI, TFPI, NLRC5, CGN, STPG1, GLRB, CSF1, SERPINA1, PTGS1, RIDA, LUZP1, INSYN2B, ZC3H12A, FBH1, RAB3D, POU2F2,
SHB, CUL4A, BTBD1, CEP19, CSDE1, RRAS2, GANC, SELPLG, TTPAL, TMEM132A, ARHGAP27, PPARGC1A, ITPR3, GGPS1, FURIN, RCBTB2, DNAJC7, DTNA, DPYD, UBE2E2, CALR, CST3, MFHAS1, TUBGCP2, RARS2,
PLCB3, SPHK1, VRK3, BBS9, PALM2AKAP2, EEPD1, DNAJB6, TJP3, CNOT8, LGMN, ZMPSTE24, STN1, ATP5PF, ZFP36L1, SEC23IP, COPG2, TBXAS1, CTTN, SLX4IP, PDLIM2, ARPC5, ILDR2, NAAA, SMC1A, DNAJC6,
XPO1, TAF3, PODXL, SH2D3A, RUFY1, BAZ1A, MTSS2, MCTP1, SNAP47, NLN, NOMO1, LIMD1, SPAST, DENND2A, ZNF28, GOLGA8O, PITPNM3, PTK2B, TIMP4, MBOAT2, MAP4K5, PPP2R2D, CGNL1, ALAD, HSF1,
HSPA14, ABI3BP, TMEM71, PLA2G15, AP2M1, FKBP5, CCPG1, KCNN4, CSF2RA, SLMAP, ARIH1, EHD1, NLK, RPS6KA5, ARPC1A, PRKD2, SHISA3, PARP3, MGLL, MINPP1, EPHX1, ZNF740, STEAP1, KCNS3, VCL,
EFEMP1, TMEM156, WWC2, MAP2K3, RALGAPA1, TTYH3, AKNA, CRISPLD2, TMEM144, DPP9, GALNT10, ATP1B1, TMC5, U2AF2, CD44, TTC1, ZFYVE9, EIF2AK4, PHLDB1, RASGRF1, FRA10AC1, YWHAB, ARL2BP, TRIM16, RIPK1,
OCRL, MMP14, ERBIN, ITGB8, NOL4L, AHR, ABCF1, DHRS7, CAVIN2, BTBD3, ULK3, UBA3, TNFSF12, TFDP2, CZIB, MYO1F, SNAP23, UBE2S, ICOSLG, SQSTM1, TMEM131, CRYBG1, PAX8, PSEN2, B3GALNT2,
XPO5, MAPK6, RABGAP1, AKR1C1, GLIS2, SUV39H1, GTF2H2C_2, TERF1, TRAPPC6B, TRIB2, PPIP5K2, THOC3, CARNMT1, MATN3, PRSS23, LMAN2L, ITGB2, ADD3, TDRD7, ERGIC1, SMPDL3A, HABP4, CX3CL1, INTS7, MAML3,
NRROS, PIGK, EXOC6, SYT12, ZBTB34, TACC2, CTNNBL1, PIR, COL17A1, ADGRF5, IL18, NOS1AP, ACSF2, PEG10, SSBP1, ABR, GRAMD1C, CPNE2, LHFPL6, SAMD13, NEK1, SLC22A3, WLS, OTUD4, TAOK3,
ADGRG1, RYBP, TEF, BLTP2, ADAMTS15, MCAM, DNPEP, MAP3K5, EIF4A2, FOSL1, DOCK2, SRSF4, FASTKD4, SIX4, TAF4B, NUP188, TENT5B, ETV1, ARHGDIB, FBXO11, ADRM1, MLKL, IL7R, POLR1A, EXOC4,
EPS8, B4GALT1, RAB11FIP3, PCYOX1, SRXN1, RALB, RAB30, KIF21A, TTC23, VXN, CCDC43, GTF3A, FNDC4, NCOA4, RNASEH1, TENT4A, GDF5, TTC9, NIPAL1, SLC71A2, ENAH, ARHGDIA, FOXQ1, KLHL29, ARCN1,
TBC1D2

Study: GSE163297
